Organism: Homo sapiens
Source: Enrichr library LINCS L1000 Chem Pert Consensus Sigs
Set type: genes differentially expressed after treatment with a drug or compound
Resource: https://maayanlab.cloud/sigcom-lincs/#/Download

Up-regulated or higher (248):
AADAC, ABCC2, ACAT2, ACTG2, ADGRG6, AFP, AGR2, AHSG, ALB, ALCAM, ALDH1A1, ALDH1A2, AMBP, ANK3, ANKEF1, ANO1, ANXA13, APOD, APOH, ARHGEF3, ARMCX3, ARMCX6, ASRGL1, ATF7IP, ATP1B3,
BTG1, C2CD5, CA12, CADM1, CARD10, CCL20, CCNF, CD44, CDC25B, CDC42EP2, CHMP4A, CILP, CLDN1, CNDP2, CNN1, COL15A1, COL4A6, COL9A3, CRABP1, CRKL, CRYBG1, CTDSPL, CTSV, CXCL5, CYP1B1,
DBF4, DDAH1, DEPTOR, DES, DHTKD1, DKK1, DLK1, DMD, DNAJB2, E2F2, EEF1D, EGFL6, EMILIN1, EML3, ENO2, EPB41L4B, ETNK1, FAM53B, FBP1, FCGBP, FGL1, FNBP1, FOXN3, FST, FXYD2,
GABRP, GALNT6, GATA2, GOLM1, GRB14, GRB7, GREB1, GSTA1, HERC6, HIP1R, HK2, HLA-DQA1, HMGB2, HMGN3, HOXA11, HOXC6, HSPA4L, ID1, ID3, IFI44, IFI44L, IFI6, IFIT1, IGF2BP3, IGFBP1,
IGFBP2, IGFBP5, IGSF1, IGSF3, IPO13, IRS1, ISG15, ISG20, ITGA7, ITIH2, KCNJ16, KCNMB1, KDM4C, KLK5, KRT14, KRT15, KRT5, KYNU, LDHB, LGALS1, LGALS3, LPP, LSM5, LY6E, MAGED2,
MAOB, MAPK1IP1L, MATN2, MCAM, MDK, MEIS2, MGP, MICALL1, MKNK1, MOCOS, MRPS16, MTUS1, MX1, NCAM1, NDRG1, NETO2, NFIB, NGRN, NID2, NME3, NME4, NOTCH3, NR2F1, NR2F2, NTS,
NUSAP1, NXN, OLFM1, PAPSS1, PBLD, PBX1, PBX3, PCP4, PDCD4, PDE8B, PDLIM4, PEG10, PEX11A, PFN2, PGF, PIP4K2C, PLA2G15, PLEK2, PLOD2, PLPP2, PROM1, PRPS2, PRSS12, PTGES, PTN,
PYROXD1, RAMP3, RAPGEF5, RBM47, REEP1, RELN, RFX5, RGS10, ROBO1, RPS4Y1, SDC3, SERPINA4, SERPINB5, SFRP1, SH3BGRL, SHC1, SHTN1, SLC11A2, SLC12A2, SLC24A3, SLC25A1, SLC27A2, SMAD1, SMYD3, SOBP,
SORBS2, SOX11, SPDEF, SPINT2, SRPX, ST3GAL6, ST6GAL1, STC2, SULT1C2, SVIL, SYCP2, SYNE2, SYNM, TACC2, TBC1D9B, TBL1X, TBX3, TCN1, TESC, TFAP2C, TFF1, TFF3, TGFA, THBS4, THSD7A,
TIMM22, TM4SF4, TMCC1, TMEM131L, TMSB15A, TMT1A, TMX4, TPD52, TRIM14, TRIM2, TRPM4, TSPAN7, TSPYL5, TTC39A, TYMP, UCP2, USP1, USP13, USP3, VEGFA, VTCN1, YKT6, ZHX2

Down-regulated or lower (245):
ABCA8, ACSL5, ACTB, ACTR3, ADA, ADGRE2, ADM, AK5, AKAP12, AKT3, ANXA6, APOBEC3G, AQP9, ARAP2, ARF4, ASH2L, ATF1, ATF3, ATMIN, ATP6V1B2, BCL2A1, BLVRB, BPGM, BTN3A3, C3,
C5AR1, CAP2, CASP1, CCNB1IP1, CD36, CD55, CD86, CD99, CDC20, CDK5R1, CDKN1A, CEACAM6, CEMIP, CHGB, CHL1, CLEC2B, CLIC5, CNIH4, CNR1, COPB1, CPA3, CSF2RA, CST7, CTSZ, CXCL13,
CXCL14, CYBB, CYP46A1, CYTIP, DAB2, DIRAS2, DLC1, DNAJB1, DNAJB9, DOK5, DPYD, DSE, DUSP2, ECM1, ECM2, EFHC1, EGR3, EIF1, EIF4A3, ELANE, EMP1, EMX2, ENC1, ENGASE, ENTPD3,
EREG, ERLIN2, F3, FAP, FGF9, FGGY, FLI1, FOSB, FOXG1, FPR1, FUT9, FZD10, G3BP1, GADD45B, GASK1B, GBP1, GGH, GIMAP6, GNL3, GPR183, GREM1, GYPC, GZMB, HACD2, HAPLN1,
HBB, HBD, HLA-B, HLX, HMOX1, HOPX, HSPA6, HSPH1, HUWE1, ICAM1, IER5, IFITM1, IFITM3, IFRD2, IGLL1, INSM1, IRF1, IRF8, ITGA4, ITGB2, IVNS1ABP, KCTD12, KIT, KLF9, KRT20,
KRT7, LACTB2, LOX, LXN, LYPD1, LYPLA1, LYST, MAP3K8, MCTP1, MICAL2, MME, MN1, MPO, MPP1, MRPL15, MS4A4A, MSLN, MT1M, MTHFD1, MVP, MYH10, MYOT, NAMPT, NNMT, NPTN,
OLR1, ORC4, OXTR, PARP2, PCNA, PCSK1, PDLIM2, PFKFB3, PHACTR2, PIM1, PLBD1, PLPPR4, PLS3, POMP, PPA1, PPP1R15A, PPP2CB, PRDX2, PRDX4, PRF1, PRMT1, PRMT5, PRTN3, PSMB8, PTGER2,
PTPRE, PTPRN2, PTX3, RANBP9, RARRES2, RCAN2, RCN1, RECK, RGS1, RGS20, RGS4, RHOA, RHOBTB3, RNASE1, RNF167, RNF6, RPA3, RPL26L1, RPP40, S100A12, S100A9, SAMSN1, SERPINB1, SERPINE1, SERPING1,
SFTPB, SIRPA, SLAMF7, SLC14A1, SLC18A2, SLC1A3, SLC2A5, SLC39A8, SLPI, SPARC, SPON1, SRGN, SST, ST18, SUCLA2, TARP, TCERG1, THBD, THBS1, TKT, TLR4, TMEM176B, TMEM260, TMEM50A, TNFAIP2,
TNFAIP6, TNFRSF10B, TPH1, TPM4, TRAF5, TREM1, TRIM22, TSC22D1, TUBB2A, TXNDC9, UBE2S, UQCRC1, UQCRC2, VCAN, VIM, WDR19, ZEB2, ZIC1, ZNF91, ZSCAN18

Gene list: SA-1939064
